Organism: Homo sapiens
Source: Harmonizome dataset Tahoe Therapeutics Tahoe 100M Perturbation Atlas
Set type: drug perturbation
Association: gene-drug perturbation associations by differential expression of gene following drug perturbation
Measurement: gene expression by RNA-seq

Increased expression (100):
MEST, ZNF292, ERO1A, PRELID2, RNF145, KMT2E, QKI, RBPJ, VEGFA, SSBP2, MED13L, TOP2A, CDK19, HOXA3, PHIP, EGLN1, DIPK2A, ZFP36L1, HACE1, RFX7, XPO1, TM9SF3, DYRK1A, USP3, P4HA1,
OGA, ID2, MIER1, ETNK1, BCOR, ACSL3, ARHGAP21, UBE2H, PELI1, KDM6A, FCHSD2, PIAS1, CCNL1, CNNM2, LINGO2, SMC3, ZNF148, SMAP1, PNISR, SGCE, CKAP2, FUBP1, RAB6A, NFKB2, LMO4,
INSIG2, RNASE1, TPM3, ZFAND6, SREK1, FAM133B, RLF, WAC, ELF2, ZNF654, TFG, GPCPD1, FNIP1, MEF2A, KIF1B, CAPZA2, PICALM, NEK7, ECT2, VAPA, FN1, NFKBIZ, RO60, PDGFC, AGPAT5,
KIF18B, WDR11, SBF2, SLTM, DCUN1D4, CCPG1, RBM33, YEATS2, ITM2B, LCORL, HIF1A, RNF150, KMT5B, DHRS3, TNKS, ATAD2B, PDIA3, PDS5A, RYBP, SNX13, TMF1, KLF10, PDE8A, BRWD1, SLC11A2

Decreased expression (100):
- CADM2 (cell adhesion molecule 2)
- PRKG1 (protein kinase cGMP-dependent 1)
- PTMA (prothymosin alpha)
- PEG10 (paternally expressed 10)
- VIM (vimentin)
- HMGA2 (high mobility group AT-hook 2)
- FGFR1 (fibroblast growth factor receptor 1)
- TPT1 (tumor protein, translationally-controlled 1)
- RANBP17 (RAN binding protein 17)
- CANX (calnexin)
- GAPDH (glyceraldehyde-3-phosphate dehydrogenase)
- KAZN (kazrin, periplakin interacting protein)
- RPS24 (ribosomal protein S24)
- TMSB10 (thymosin beta 10)
- ACTG1 (actin gamma 1)
- IMMP2L (inner mitochondrial membrane peptidase subunit 2)
- TPK1 (thiamin pyrophosphokinase 1)
- RPL35A (ribosomal protein L35a)
- MGP (matrix Gla protein)
- HSPA5 (heat shock protein family A (Hsp70) member 5)
- SCD (stearoyl-CoA desaturase)
- PDE4D (phosphodiesterase 4D)
- B3GALT1 (beta-1,3-galactosyltransferase 1)
- MSRB3 (methionine sulfoxide reductase B3)
- TEAD1 (TEA domain transcription factor 1)
- RPS23 (ribosomal protein S23)
- HSP90AA1 (heat shock protein 90 alpha family class A member 1)
- RPS27A (ribosomal protein S27a)
- CDK6 (cyclin dependent kinase 6)
- ANKHD1 (ankyrin repeat and KH domain containing 1)
- HNRNPU (heterogeneous nuclear ribonucleoprotein U)
- RPL37A (ribosomal protein L37a)
- FTL (ferritin light chain)
- TUBB (tubulin beta class I)
- RPS8 (ribosomal protein S8)
- ENO1 (enolase 1)
- RPL11 (ribosomal protein L11)
- VPS13B (vacuolar protein sorting 13 homolog B)
- VCL (vinculin)
- MTHFD1L (methylenetetrahydrofolate dehydrogenase (NADP+ dependent) 1 like)
- RPL12 (ribosomal protein L12)
- TRIO (trio Rho guanine nucleotide exchange factor)
- CUX1 (cut like homeobox 1)
- RPL37 (ribosomal protein L37)
- TMSB4X (thymosin beta 4 X-linked)
- RPL23 (ribosomal protein L23)
- RPL19 (ribosomal protein L19)
- MAP1B (microtubule associated protein 1B)
- RPL31 (ribosomal protein L31)
- RPS3 (ribosomal protein S3)
- CTBP2 (C-terminal binding protein 2)
- LPP (LIM domain containing preferred translocation partner in lipoma)
- SRRM2 (serine/arginine repetitive matrix 2)
- RPLP2 (ribosomal protein lateral stalk subunit P2)
- RPLP0 (ribosomal protein lateral stalk subunit P0)
- EIF1 (eukaryotic translation initiation factor 1)
- RPL34 (ribosomal protein L34)
- RABGEF1 (RAB guanine nucleotide exchange factor 1)
- MT2A (metallothionein 2A)
- LARGE1 (LARGE xylosyl- and glucuronyltransferase 1)
- RPL36 (ribosomal protein L36)
- MACF1 (microtubule actin crosslinking factor 1)
- ASAP1 (ArfGAP with SH3 domain, ankyrin repeat and PH domain 1)
- NSD3 (nuclear receptor binding SET domain protein 3)
- HSPA9 (heat shock protein family A (Hsp70) member 9)
- ZBTB20 (zinc finger and BTB domain containing 20)
- HERC4 (HECT and RLD domain containing E3 ubiquitin protein ligase 4)
- SEPTIN11 (septin 11)
- EXOC4 (exocyst complex component 4)
- TTC3 (tetratricopeptide repeat domain 3)
- HLA-B (major histocompatibility complex, class I, B)
- RALY (RALY heterogeneous nuclear ribonucleoprotein)
- RPL26 (ribosomal protein L26)
- ARID1A (AT-rich interaction domain 1A)
- TBL1X (transducin beta like 1 X-linked)
- APP (amyloid beta precursor protein)
- ARL6IP1 (ARL6 interacting reticulophagy regulator 1)
- BIRC6 (baculoviral IAP repeat containing 6)
- VPS13D (vacuolar protein sorting 13 homolog D)
- KPNB1 (karyopherin subunit beta 1)
- PARD3 (par-3 family cell polarity regulator)
- RPS16 (ribosomal protein S16)
- TULP4 (TUB like protein 4)
- TRMT11 (tRNA methyltransferase 11)
- ZEB1 (zinc finger E-box binding homeobox 1)
- FAF1 (Fas associated factor 1)
- ATXN2 (ataxin 2)
- PBRM1 (polybromo 1)
- SLC39A11 (solute carrier family 39 member 11)
- ST13 (ST13 Hsp70 interacting protein)
- RPS13 (ribosomal protein S13)
- BAZ2B (bromodomain adjacent to zinc finger domain 2B)
- SMYD3 (SET and MYND domain containing 3)
- ARIH1 (ariadne RBR E3 ubiquitin protein ligase 1)
- CMSS1 (cms1 ribosomal small subunit homolog)
- TAS2R14 (taste 2 receptor member 14)
- SMARCA4 (SWI/SNF related BAF chromatin remodeling complex subunit ATPase 4)
- AP2B1 (adaptor related protein complex 2 subunit beta 1)
- RPLP1 (ribosomal protein lateral stalk subunit P1)
- PITPNC1 (phosphatidylinositol transfer protein cytoplasmic 1)

Gene list: Carbidopa (monohydrate)_AN3 CA
Carbidopa (monohydrate) perturbation in AN3 CA cell line (Tahoe Therapeutics)
